# LJP006 MDAMB231 3H-CGP-60474-0.12

Organism: Homo sapiens
Source: Enrichr library LINCS L1000 Chem Pert
Set type: genes differentially expressed after treatment with a drug or compound
Resource: https://clue.io/

Up-regulated or higher (51):
- ABCG1 (ATP binding cassette subfamily G member 1)
- AKR1C1 (aldo-keto reductase family 1 member C1)
- ASNS (asparagine synthetase (glutamine-hydrolyzing))
- CAV2 (caveolin 2)
- CD59 (CD59 molecule (CD59 blood group))
- CDH1 (cadherin 1)
- CLIC5 (CLIC family member 5)
- CPM (carboxypeptidase M)
- CXCL5 (C-X-C motif chemokine ligand 5)
- DCHS1 (dachsous cadherin-related 1)
- EDNRA (endothelin receptor type A)
- FABP1 (fatty acid binding protein 1)
- FGFR4 (fibroblast growth factor receptor 4)
- GALC (galactosylceramidase)
- GGH (gamma-glutamyl hydrolase)
- GPM6A (glycoprotein M6A)
- GSTM3 (glutathione S-transferase mu 3)
- HBB (hemoglobin subunit beta)
- HLA-DPB1 (major histocompatibility complex, class II, DP beta 1)
- HPGD (15-hydroxyprostaglandin dehydrogenase)
- HS3ST3A1 (heparan sulfate-glucosamine 3-sulfotransferase 3A1)
- IFI6 (interferon alpha inducible protein 6)
- IL13RA2 (interleukin 13 receptor subunit alpha 2)
- JAM3 (junctional adhesion molecule 3)
- LANCL1 (LanC like glutathione S-transferase 1)
- LAPTM4B (lysosomal protein transmembrane 4 beta)
- MDFIC (MyoD family inhibitor domain containing)
- MYL4 (myosin light chain 4)
- NID1 (nidogen 1)
- NMRK1 (nicotinamide riboside kinase 1)
- NTS (neurotensin)
- NUPR1 (nuclear protein 1, transcriptional regulator)
- OSMR (oncostatin M receptor)
- PF4 (platelet factor 4)
- PKIA (cAMP-dependent protein kinase inhibitor alpha)
- PLAGL1 (PLAG1 like zinc finger 1)
- PLBD1 (phospholipase B domain containing 1)
- PLS3 (plastin 3)
- PLSCR1 (phospholipid scramblase 1)
- PLVAP (plasmalemma vesicle associated protein)
- PON2 (paraoxonase 2)
- POSTN (periostin)
- QPRT (quinolinate phosphoribosyltransferase)
- RUBCNL (rubicon like autophagy enhancer)
- SNAP25 (synaptosome associated protein 25)
- SPARC (secreted protein acidic and cysteine rich)
- TCF4 (transcription factor 4)
- THY1 (Thy-1 cell surface antigen)
- TMEM47 (transmembrane protein 47)
- VWA5A (von Willebrand factor A domain containing 5A)
- ZSCAN18 (zinc finger and SCAN domain containing 18)

Down-regulated or lower (125):
- HMGB2 (high mobility group box 2)
- ADO (2-aminoethanethiol dioxygenase)
- TICAM1 (TIR domain containing adaptor molecule 1)
- DNAJB1 (DnaJ heat shock protein family (Hsp40) member B1)
- CLDN4 (claudin 4)
- BAG3 (BAG cochaperone 3)
- AHR (aryl hydrocarbon receptor)
- SAP30 (Sin3A associated protein 30)
- SLPI (secretory leukocyte peptidase inhibitor)
- NKX3-1 (NK3 homeobox 1)
- YRDC (yrdC N6-threonylcarbamoyltransferase domain containing)
- GAL (galanin and GMAP prepropeptide)
- CCNE2 (cyclin E2)
- ARHGEF3 (Rho guanine nucleotide exchange factor 3)
- DSP (desmoplakin)
- FOSL1 (FOS like 1, AP-1 transcription factor subunit)
- HES1 (hes family bHLH transcription factor 1)
- IGFBP6 (insulin like growth factor binding protein 6)
- SIRT1 (sirtuin 1)
- NET1 (neuroepithelial cell transforming 1)
- BAMBI (BMP and activin membrane bound inhibitor)
- CXCL8 (C-X-C motif chemokine ligand 8)
- MAFB (MAF bZIP transcription factor B)
- SGK1 (serum/glucocorticoid regulated kinase 1)
- MYC (MYC proto-oncogene, bHLH transcription factor)
- RBM15 (RNA binding motif protein 15)
- PLK2 (polo like kinase 2)
- PLAAT3 (phospholipase A and acyltransferase 3)
- FN1 (fibronectin 1)
- MCL1 (MCL1 apoptosis regulator, BCL2 family member)
- SLC2A5 (solute carrier family 2 member 5)
- SERTAD3 (SERTA domain containing 3)
- SERTAD2 (SERTA domain containing 2)
- SOX9 (SRY-box transcription factor 9)
- STX3 (syntaxin 3)
- DUSP6 (dual specificity phosphatase 6)
- CDKN2AIP (CDKN2A interacting protein)
- SCGB2A2 (secretoglobin family 2A member 2)
- MAFF (MAF bZIP transcription factor F)
- SCGB1D2 (secretoglobin family 1D member 2)
- MAP7 (microtubule associated protein 7)
- FASTKD5 (FASTK mitochondrial RNA regulator 5)
- GDF15 (growth differentiation factor 15)
- CDC25A (cell division cycle 25A)
- FZD7 (frizzled class receptor 7)
- DUSP10 (dual specificity phosphatase 10)
- TACSTD2 (tumor associated calcium signal transducer 2)
- SMAD7 (SMAD family member 7)
- NR4A2 (nuclear receptor subfamily 4 group A member 2)
- DUSP2 (dual specificity phosphatase 2)
- UAP1 (UDP-N-acetylglucosamine pyrophosphorylase 1)
- ZFP36L2 (ZFP36 like 2 zinc finger CCCH-type)
- PHLDA2 (pleckstrin homology like domain family A member 2)
- XBP1 (X-box binding protein 1)
- DYRK2 (dual specificity tyrosine phosphorylation regulated kinase 2)
- DUSP4 (dual specificity phosphatase 4)
- MID1IP1 (MID1 interacting protein 1)
- KLF2 (KLF transcription factor 2)
- IER3 (immediate early response 3)
- GNAS (GNAS complex locus)
- EPHA2 (EPH receptor A2)
- TSC22D2 (TSC22 domain family member 2)
- MAPK6 (mitogen-activated protein kinase 6)
- KRT13 (keratin 13)
- RHOB (ras homolog family member B)
- NFIL3 (nuclear factor, interleukin 3 regulated)
- BMP4 (bone morphogenetic protein 4)
- ELF3 (E74 like ETS transcription factor 3)
- ADRB2 (adrenoceptor beta 2)
- TBCC (tubulin folding cofactor C)
- CEBPB (CCAAT enhancer binding protein beta)
- ZCCHC2 (zinc finger CCHC-type containing 2)
- GADD45B (growth arrest and DNA damage inducible beta)
- CXCR4 (C-X-C motif chemokine receptor 4)
- KLF6 (KLF transcription factor 6)
- EGR2 (early growth response 2)
- HMGCS1 (3-hydroxy-3-methylglutaryl-CoA synthase 1)
- IRS2 (insulin receptor substrate 2)
- RYBP (RING1 and YY1 binding protein)
- HILPDA (hypoxia inducible lipid droplet associated)
- DUSP5 (dual specificity phosphatase 5)
- RPL37A (ribosomal protein L37a)
- JUND (JunD proto-oncogene, AP-1 transcription factor subunit)
- ADM (adrenomedullin)
- ARL4C (ARF like GTPase 4C)
- GPRC5A (G protein-coupled receptor class C group 5 member A)
- ETS2 (ETS proto-oncogene 2, transcription factor)
- ARL4A (ARF like GTPase 4A)
- PFKFB3 (6-phosphofructo-2-kinase/fructose-2,6-biphosphatase 3)
- WEE1 (WEE1 G2 checkpoint kinase)
- SLC19A2 (solute carrier family 19 member 2)
- JMJD6 (jumonji domain containing 6, arginine demethylase and lysine hydroxylase)
- TIPARP (TCDD inducible poly(ADP-ribose) polymerase)
- PPP1R15A (protein phosphatase 1 regulatory subunit 15A)
- ID1 (inhibitor of DNA binding 1)
- NFKBIA (NFKB inhibitor alpha)
- IER2 (immediate early response 2)
- RPP38 (ribonuclease P/MRP subunit p38)
- FOXC1 (forkhead box C1)
- CITED2 (Cbp/p300 interacting transactivator with ED-rich tail 2)
- JUNB (JunB proto-oncogene, AP-1 transcription factor subunit)
- IER5 (immediate early response 5)
- TNFAIP3 (TNF alpha induced protein 3)
- SLC20A1 (solute carrier family 20 member 1)
- POLR1C (RNA polymerase I and III subunit C)
- TUFT1 (tuftelin 1)
- VEGFA (vascular endothelial growth factor A)
- PTX3 (pentraxin 3)
- CCNF (cyclin F)
- FBXO28 (F-box protein 28)
- BTG1 (BTG anti-proliferation factor 1)
- NRIP1 (nuclear receptor interacting protein 1)
- JUN (Jun proto-oncogene, AP-1 transcription factor subunit)
- KLF10 (KLF transcription factor 10)
- ZC3H12A (zinc finger CCCH-type containing 12A)
- ZFAND5 (zinc finger AN1-type containing 5)
- GEM (GTP binding protein overexpressed in skeletal muscle)
- RIPK4 (receptor interacting serine/threonine kinase 4)
- SMAD3 (SMAD family member 3)
- CHIC2 (cysteine rich hydrophobic domain 2)
- DDIT4 (DNA damage inducible transcript 4)
- INSIG1 (insulin induced gene 1)
- ARHGDIB (Rho GDP dissociation inhibitor beta)
- GADD45A (growth arrest and DNA damage inducible alpha)
- MTF2 (metal response element binding transcription factor 2)
